Organism: Mus musculus
Source: Enrichr library RNAseq Automatic GEO Signatures Mouse
Set type: genes differentially expressed between conditions of a GEO RNA-seq study

Up-regulated or higher (250):
2810047C21Rik1, 4930438A08Rik, 9930111J21Rik2, Aatk, AB124611, Abca13, Acp3, AI607873, Aldh1b1, Aldh3b1, Anxa1, Anxa11, Anxa2r1, Aoah, Ap1s2, Apobr, Arhgef10l, Arhgef37, Arid3a, Armc7, BC094916, Bcl2a1b, Bcl6, Borcs6, C130050O18Rik,
C3, Capg, Card6, Ccl6, Ccno, Ccr1, Ccr2, Cd302, Cd52, Ceacam1, Chil3, Cib2, Clec4a2, Clec5a, Clec7a, Creb3l3, Ctss, Cybb, Ddx60, Dennd11, Dgat1, Dgat2, Dhrs7, Dhx58, Dram1,
Dusp22, Ebi3, Eps8, Evi2, Fcer1g, Fcgr1, Fcnb, Fcrl1, Fn1, G0s2, Gapt, Glipr2, Glrx, Gm10693, Gm12185, GM14548, GM28048, Gm7609, Gpr141, Gpr35, Gpr84, Gsn, Gvin3, H2bc24, Hck,
Hp, Hpse, Ifi204, Ifi211, Ifi27, Ifi27l2a, Ifi30, Ifit1, Ifit3, Ifitm3, Ifngr2, Ighv1-18, Ighv1-31, Ighv1-42, Ighv1-66, Ighv1-71, Ighv1-74, Ighv1-85, Ighv14-3, Ighv2-9, Igkv1-110, Igkv1-117, Igkv14-100, Igkv3-7, Igkv4-61,
Igkv4-62, Igkv4-79, Igkv5-48, Igkv9-120, Iglc3, Iglv2, Inpp5j, Irf5, Irf7, Irgm2, Itgam, Itgb2, Kcnh7, Khdc3, Klk1, Lgals3, Lilra6, Lilrb4a, Lima1, Lin28a, Litaf, Lrg1, Lrp1, Ly6a2, Ly75,
Lyz2, Map3k9, Marchf1, Marcks, Mcemp1, Mcub, Mefv, Megf9, Mgst1, Mpeg1, Mpzl3, Mrgpra2b, Ms4a4a, Ms4a4c, Ms4a6b, Ms4a6c, Ms4a8a, Msr1, Msrb1, Mvd, Myadm, Mybpc3, Nhsl2, Nlrp12, Nrg1,
Oas1a, Oas1g, Oas2, Oasl2, Olfm1, P2ry6, Padi4, Parp14, Pfkfb4, Pglyrp1, Pi16, Pid1, Pilrb1, Pilrb2, Pira1, Pira2, Pirb, Plaur, Plbd1, Pld4, Pltp, Pnkp, Ppp1r3b, Pram1, Pstpip2,
Ptafr, Ptgir, Ptpn6, Ptpro, Pygl, Rab5b, Rap1gap2, Rassf3, Rdh12, Rflnb, Rhou, RP23-218K15.5, Rpl14-ps1, Rps12, Rspo1, Rubcnl, S100a4, S100a6, Samhd1, Samtor, Sem1, Septin5, Sh3bp5, Siglece, Sirpa,
Sirpd, Slamf6, Slc16a3, Slc16a5, Gda, Slc2a6, Slc49a3, Slco4c1, Slfn2, Slfn5, Slfn8, Smpdl3a, Snx20, Xdh, Sp100, Sp140, St8sia4, Stat1, Syne1, Tarm1, Tbc1d8, Tchh, Tesk2, Tgfbi, Tlr13,
Tlr2, Tlr8, Tmem106a, Tmem154, Tmem215, Tmem71, Tmsb10, Tnfaip8l2, Tnfrsf8, Trafd1, Trem1, Trem2, Trim30d, Trim34a, Tyrobp, Ugt1a7c, Usp18, Vcan, Vpreb3, Vsir, Wfdc21, Ypel3, Zbtb7b, Zfand3, Zfp516

Down-regulated or lower (250):
1700067K01Rik, 5830417I10Rik, Abat, Abce1, Adam33, Adgrl1, Aen, Aimp2, Akap1, Aknad1, Anapc1, Arhgdig, Arhgef26, Ark2n, Arl4a, Asxl2, Atxn2, BC005561, Bdp1, Bms1, Bod1l, Btaf1, Btc, Cacna1c, Cad,
Camsap1, Carm1, Cars1, Caskin2, Cc2d2b, Ccdc137, Ccnd1, Ccp110, Cd55, Ceacam19, Celsr2, Cep104, Cep295, Cfap54, Cfap96, Col18a1, Cops4, Cox7a1, Cpeb3, Csnk2a1-ps3, Ctps1, Ctsf, Cyba, Dcaf1, Dctd,
Ddi2, Ddx21, Dhx29, Dhx37, Dimt1, Dlg3, Dmxl1, Dnaaf5, Dnah7b, Dyrk3, E2f6, Eef1e1, Eif3j2, Eif4g1, Epb41l1, Eprs1, Erc1, Erfe, Fam184a, Fancm, Fastkd2, Fbf1, Gapdhrt, Garre1, Gars1,
Gemin5, Glod4, Gm13167, Gm13285, Gm13303, Gm14403, Gm15784, Gm16523, Gm17383, Gm20431, Gm20775, GM21967, Gm2223, Gm28036, Gm28374, Gm3883, Gm43841, Gm45062, Gm4767, Gm6061, Gm6286, Gm6741, Gm7331, Gm8116, Gm8186,
Gm8624, Gm9670, Gm9794, Gphr, Gpr155, Grb10, Gse1, Gspt1, Gucy1a1, H2bc23, Hbb-bs, Hbq1b, Heatr1, Heatr3, Hectd1, Hectd4, Herc1, Hif3a, Hmga2, Hsd17b7, Hspa4, Hspg2, Iars1, Ice2, Idh3a,
Ighv1-47, Ighv12-3, Ipo4, Iqck, Jrk, Khdrbs3, Lrba, Lrp11, Lrrc20, Lss, Map3k13, Mc2r, Mcrip2, Mdc1, Mdm4-ps, Mettl4, Mmachc, Mrrf, mt-Co2, Mtbp, Mtcl2, Mybbp1a, Myo19, Myom2, Naa35,
Nat1, Ndufaf4, Nedd4, Nefh, Noa1, Noc2l, Noc3l, Noc4l, Nol4l, Nol8, Nolc1, Nop56, Nudcd1, Nup205, Nup214, Nutf2-ps2, Odc1, Or6p1, Orc2, Parm1, Pdcd11, Pde10a, Phb1, Phf6, Phtf2,
Pitpnm2, Plcb4, Pld5, Plin1, Plxna4, Pno1, Pole, Polr1b, Ppif, Prmt5, Proser2, Prpf3, Prpf8, Prps1l3, Psmc3ip, Ptk2, Rab27b, Rbm44, Rem2, Rfx2, Ric3, Rnf17, Rorc, Rpap3, Rps15a-ps7,
Rps16-ps2, Rps2-ps6, Rrp12, Rsl1d1, Sardh, Senp7, Slc17a8, Slc1a4, Slc7a1, Slc7a5, Smo, Smyd2, Snrnp200, Sqle, St6galnac3, Surf2, Tarbp1, Tars1, Tfcp2, Thada, Thoc5, Timm10, Tmcc2, Tmem170, Tmod2,
Tmprss6, Tmtc3, Tomm5, Trmt61a, Ttc27, Uba52rt, Unc5d, Urb1, Usp29, Utp20, Vegfb, Vps13a, Vwf, Wdr36, Wdr43, Wdr46, Wdr75, Xpo4, Zan, Zfp36l1, Zfp507, Zfp637, Zfp708, Zfp882, Zfp998

Set: Cyba Display Haematopoietic Detriment GSE131725 1
Study: GSE131725
